Organism: Mus musculus
Source: Enrichr library RNAseq Automatic GEO Signatures Mouse
Set type: genes differentially expressed between conditions of a GEO RNA-seq study

Up-regulated or higher (250):
Mtrnr2l7, Baz1a, Cxcl1, Rnf125, Fasn, Aff1, Synpo2, Cav1, Glis3, Icam1, Wap, Tnfrsf1b, Cd74, Igkv1-110, Maml2, C3, Cebpd, Kcnma1, Lipe, Nrg1, Acaca, Flnc, Lama3, Mmp12, Bcl2l11,
Sele, Clec2d, Dgka, Slc9a4, Tagln, H2-Q7, Prss23, Ece1, Cemip2, B2m, Sntb2, Emp1, Rhoj, Tshz2, Tank, Nfix, Mt2, Tnfrsf11a, Stx11, Dusp1, Bach1, Col17a1, Dnajb1, Socs3, Zhx2,
Lars2, Lrrc32, Dpysl2, Dpysl3, Mmp2, Sting1, Mpeg1, Jmjd1c, Adgrl3, Nfkbiz, Cacna1c, Pcdh7, Mt1, Sorl1, Pde4b, Tnik, Plxdc2, Antxr1, Slc4a7, Skil, Aoc3, Zswim6, Igkv16-104, Nfkb1, Creb5,
Ctsk, Csn2, Zfp827, H2-Q10, Thsd7a, Zfp36, Ntrk3, Pla1a, Prelp, Acta2, Cnksr3, Map3k20, Apod, Tiparp, Ccdc107, Fat4, Il13ra1, Nlrc5, Mylk, Csn1s1, Ier2, Lpin1, Zfp36l1, 4930523C07Rik, Ahnak2,
Pcsk5, Krt5, C1qc, Plekho2, Cxcl14, Htra1, Jun, Ets1, Nr1d1, GM15662, Nfib, Rasa3, Ifrd1, Kcnq5, Lpl, Il1a, Dab2, Lhfpl2, Fos, Sirpa, H2-Eb1, Tmem47, Atf3, Hivep2, Spred1,
Anpep, Oxtr, Apoe, Ccn2, Vcam1, Csf1, Ly6a, Ctsc, Ikzf4, Apold1, Cnn1, Gprc5b, Fgf1, Gja1, Plce1, Nfkb2, Glycam1, Fosl2, Pnrc1, Rbms3, Lyz2, Plcb1, Rpl35, Ptger4, Mmp3,
Irf1, Mmrn2, Cd44, Spock2, Ltbp4, Stox2, Mmp13, Cyp4b1, Gzma, Timp2, Egfr, Synm, Birc3, Hspa1b, Rora, Ighv1-78, Ndrg2, Tnfaip3, Gas1, Cflar, Sema3c, Cdkl5, Plau, Errfi1, Igkv4-57,
Sec16b, Aqp1, Cnbd2, Htra3, H2-Aa, Nr4a3, Syne2, Zfp462, Cask, Egr3, Nr4a1, Col5a3, Ccl22, Cdh13, Kif1a, Myh11, Trib1, Ifitm2, Eno2, Rnd1, Atxn1, Dnajb5, Csn3, Cd36, Ackr1,
Cacna2d1, Acsl1, Gem, Nfkbia, Reln, Arid5a, Scd1, Niban1, Runx1, Thbs1, Tm4sf1, Slit3, Svil, Adrb2, Adamts1, Junb, Sat1, Ptprg, Rnf213, Nf1, Pbx1, Slc25a1, Matn2, Hspa1a, Dcstamp,
Gbp2, Cidea, Ctsh, Tpbg, H2-Q4, Csn1s2a, Axl, Kdm6b, Dennd3, Map3k8, Sik1, Tspan13, Nhsl2, Sh3pxd2b, Pik3r1, Ephx1, RP24-560O24.2, Steap4, Palld, Tlr4, Lamc2, Myl9, Il6st, Socs2, Osmr

Down-regulated or lower (250):
Abcd4, Adra2b, Amot, Ankrd13a, Ankrd35, Anp32b, Apobr, Aprt, Aqp8, Arf2, Arhgef1, Arhgef6, Arid3a, Arl6ip1, Ash2l, Ate1, Atp11a, Atxn10, AU015836, AU018091, B3gnt7, Bbx, Bcar3, Bex1, Bicdl1,
Brd3, Brpf3, Bsg, C2cd2, Ca4, CAAA01093181.2, Cand2, Caskin1, Cdc73, Cdkn1c, Cds1, Cenpt, Clip2, Cmtm4, Ctr9, Cts6, Ctsj, Ctsq, Ctsr, Cul4b, Cul7, Cyb5r3, Dbnl, Dcaf12l1, Dcakd,
Ddrgk1, Decr1, Dgcr8, Dhcr24, Dlg5, Dlk1, Dlx3, Dmrtc1a, Dmrtc1b, Dock5, Dusp9, E2f8, Erlin1, Etfa, Exoc3l4, Faf2, Fam236f, Fbxl19, Fbxo21, Fbxw8, Fh1, Flvcr2, Fnd3c2, Foxo4, Fscn1,
Fstl3, Fthl17a, Gata2, Gcgr, Gkap1, Gm10182, Gm11410, GM11518, Gm15427, Gm27179, Gm29216, Gm6325, Gm9794, Hadh, Hand1, Hba-a1, Hba-x, Hbb-bs, Hbb-bt, Hbb-y, Helz, Hic2, Hmgn2, Hmgn5, Hprt1,
Hsd17b2, Hsd17b4, Htatsf1, Igf2, Inf2, Ing4, Ipp, Ireb2, Jade1, Jade3, Kat14, Klf8, Klhl22, Lamtor1, Las1l, Ldhb, Dld, Lepr, Lgals3, Lgals9, Lonp2, Lonrf3, Magea9, Mageb16, Magec2,
Maged1, Maged2, Maoa, Mbnl3, Morc4, Mta3, N4bp2, Ncbp2, Nos2, Nosip, Nrk, Nxf7, Obsl1, Olr1, Osbpl2, Pabir2, Pak1ip1, Palm, Parm1, Pbx2, Pdlim2, Pdzk1, Peg10, Phlpp2, Plbd1,
Plekha6, Plekha7, Pmpca, Podxl, Ppfibp2, Ppp2r2c, Prep, Prl2b1, Prmt2, Prune1, Rad21, Rap2c, Rbbp7, Rbms2, Rhox12, Rhox5, Rhox6, Rhox9, Ripor1, Ripply1, Rnd2, Rnf44, RP23-325D10.3, Rps2, Rps4l,
Rps6ka6, Sall1, Scamp5, Septin5, Serpinb6b, Serpinb9b, Serpinb9c, Serpinb9d, Serpinb9e, Serpinb9f, Serpinb9g, Serpinb9h, Serpine2, Sfmbt2, Sgk2, Sin3b, Slc13a4, Slc16a3, Slc16a9, Slc22a3, Slc30a1, Slc30a2, Slc38a1, Slc38a4, Slc38a6,
Slc38a7, Slc40a1, Slc45a4, Slc4a2, Slc52a3, Slc6a13, Slc6a2, Slco4a1, Smpd1, Snx27, Stmn1, Stra6, Suv39h1, Synb, Tbrg1, Tdrp, Tead4, Tfdp1, Tfeb, Tfpi, Tfrc, Tmem150a, Tmx2, Tpcn1, Trim41,
Trim6, Tro, Trpv2, Tubb3, Tubb4a, Uba6, Ubap2, Ube2o, Unc119, Unc5b, Usp1, Wnk3, Xlr3a, Xlr3c, Xlr4c, Xylb, Zbed4, Zdhhc13, Zfp36l3, Zfp395, Zfp568, Zfp667, Zfp687, Zwint, Zxdc

Set: Mapping Allelome Tissue-Specific Allelic GSE75957 40
Study: GSE75957
